Set: CRCGN015_MCF10A.WT.HP_24H:P23
Species: Homo sapiens
Database: Harmonizome dataset Carcinogenome Chemical Perturbation Carcinogenicity Signatures
Description: dibenzo[a,h]pyrene 33.49 um perturbation at 24 h in MCF10A.WT.HP (Carcinogenome)
Set type: small molecule perturbation
Association: gene-small molecule perturbation associations by differential expression of gene following small molecule perturbation
Measurement: gene expression by L1000 assay

Increased expression (133):
- DYRK3 (dual specificity tyrosine phosphorylation regulated kinase 3)
- LAGE3 (L antigen family member 3)
- IDE (insulin degrading enzyme)
- CNRIP1 (cannabinoid receptor interacting protein 1)
- KDM5D (lysine demethylase 5D)
- ANO10 (anoctamin 10)
- TIPARP (TCDD inducible poly(ADP-ribose) polymerase)
- SPTAN1 (spectrin alpha, non-erythrocytic 1)
- PPARG (peroxisome proliferator activated receptor gamma)
- ACTR8 (actin related protein 8)
- EIF1AY (eukaryotic translation initiation factor 1A Y-linked)
- MELK (maternal embryonic leucine zipper kinase)
- DDX3Y (DEAD-box helicase 3 Y-linked)
- KLHL21 (kelch like family member 21)
- MAMLD1 (mastermind like domain containing 1)
- KHDC4 (KH domain containing 4, pre-mRNA splicing factor)
- PHKA1 (phosphorylase kinase regulatory subunit alpha 1)
- BTAF1 (B-TFIID TATA-box binding protein associated factor 1)
- UBQLN2 (ubiquilin 2)
- HERC6 (HECT and RLD domain containing E3 ubiquitin protein ligase family member 6)
- ABHD6 (abhydrolase domain containing 6, acylglycerol lipase)
- CDPF1 (cysteine rich DPF motif domain containing 1)
- RSRP1 (arginine and serine rich protein 1)
- EPM2AIP1 (EPM2A interacting protein 1)
- MEF2C (myocyte enhancer factor 2C)
- MLLT11 (MLLT11 transcription factor 7 cofactor)
- TXNRD1 (thioredoxin reductase 1)
- FCHO1 (FCH and mu domain containing endocytic adaptor 1)
- F8A2 (coagulation factor VIII associated 2)
- BRCC3 (BRCA1/BRCA2-containing complex subunit 3)
- TNFRSF10B (TNF receptor superfamily member 10b)
- CCP110 (centriolar coiled-coil protein 110)
- MFN1 (mitofusin 1)
- IFT81 (intraflagellar transport 81)
- GOLGA8A (golgin A8 family member A)
- ZFC3H1 (zinc finger C3H1-type containing)
- SLC19A2 (solute carrier family 19 member 2)
- ZNF706 (zinc finger protein 706)
- CCNL1 (cyclin L1)
- LEMD3 (LEM domain containing 3)
- CHMP1B (charged multivesicular body protein 1B)
- COX8A (cytochrome c oxidase subunit 8A)
- ZMAT3 (zinc finger matrin-type 3)
- SEC23IP (SEC23 interacting protein)
- FBXW7 (F-box and WD repeat domain containing 7)
- CRYBG3 (crystallin beta-gamma domain containing 3)
- B4GALT6 (beta-1,4-galactosyltransferase 6)
- YIPF5 (Yip1 domain family member 5)
- DPY19L1 (dpy-19 like C-mannosyltransferase 1)
- ST6GALNAC2 (ST6 N-acetylgalactosaminide alpha-2,6-sialyltransferase 2)
- TMEM135 (transmembrane protein 135)
- HOXA5 (homeobox A5)
- DDR1 (discoidin domain receptor tyrosine kinase 1)
- NLRP4 (NLR family pyrin domain containing 4)
- TBC1D19 (TBC1 domain family member 19)
- SLC10A3 (solute carrier family 10 member 3)
- RAB11FIP2 (RAB11 family interacting protein 2)
- TAF9B (TATA-box binding protein associated factor 9b)
- TERF2IP (TERF2 interacting protein)
- SLC25A14 (solute carrier family 25 member 14)
- POLE2 (DNA polymerase epsilon 2, accessory subunit)
- SYNE2 (spectrin repeat containing nuclear envelope protein 2)
- FAM50A (family with sequence similarity 50 member A)
- TDG (thymine DNA glycosylase)
- TRPM4 (transient receptor potential cation channel subfamily M member 4)
- NAB1 (NGFI-A binding protein 1)
- DLAT (dihydrolipoamide S-acetyltransferase)
- CGGBP1 (CGG triplet repeat binding protein 1)
- APTX (aprataxin)
- EGR3 (early growth response 3)
- TAF1 (TATA-box binding protein associated factor 1)
- SPAG4 (sperm associated antigen 4)
- REV1 (REV1 DNA directed polymerase)
- HIVEP2 (HIVEP zinc finger 2)
- IMPA2 (inositol monophosphatase 2)
- ATG2B (autophagy related 2B)
- CWF19L1 (CWF19 like cell cycle control factor 1)
- INTS6 (integrator complex subunit 6)
- UTY (ubiquitously transcribed tetratricopeptide repeat containing, Y-linked)
- ANKRD17 (ankyrin repeat domain 17)
- TYR (tyrosinase)
- ZFY (zinc finger protein Y-linked)
- COL16A1 (collagen type XVI alpha 1 chain)
- SLC16A4 (solute carrier family 16 member 4)
- UBR5 (ubiquitin protein ligase E3 component n-recognin 5)
- TYW1 (tRNA-yW synthesizing protein 1 homolog)
- AGL (amylo-alpha-1,6-glucosidase and 4-alpha-glucanotransferase)
- PDCD4 (programmed cell death 4)
- SLC16A7 (solute carrier family 16 member 7)
- FER (FER tyrosine kinase)
- FOXJ1 (forkhead box J1)
- CALCA (calcitonin related polypeptide alpha)
- HMGCR (3-hydroxy-3-methylglutaryl-CoA reductase)
- VBP1 (VHL binding protein 1)
- MAP3K2 (mitogen-activated protein kinase kinase kinase 2)
- ENTPD4 (ectonucleoside triphosphate diphosphohydrolase 4)
- AACS (acetoacetyl-CoA synthetase)
- HMGB3 (high mobility group box 3)
- CNOT1 (CCR4-NOT transcription complex subunit 1)
- TGFBR3 (transforming growth factor beta receptor 3)
- PPM1A (protein phosphatase, Mg2+/Mn2+ dependent 1A)
- GRB10 (growth factor receptor bound protein 10)
- F8 (coagulation factor VIII)
- CHEK1 (checkpoint kinase 1)
- TNNI2 (troponin I2, fast skeletal type)
- RASA4B (RAS p21 protein activator 4B)
- SRSF2 (serine and arginine rich splicing factor 2)
- FNBP4 (formin binding protein 4)
- TSPYL4 (TSPY like 4)
- BAZ2B (bromodomain adjacent to zinc finger domain 2B)
- PRKCD (protein kinase C delta)
- ADPRH (ADP-ribosylarginine hydrolase)
- CCDC6 (coiled-coil domain containing 6)
- TNNC2 (troponin C2, fast skeletal type)
- ECD (ecdysoneless cell cycle regulator)
- FAM3A (FAM3 metabolism regulating signaling molecule A)
- SLK (STE20 like kinase)
- NUDT9 (nudix hydrolase 9)
- RRS1 (regulator of ribosome synthesis 1)
- SDHD (succinate dehydrogenase complex subunit D)
- UFM1 (ubiquitin fold modifier 1)
- WWC3 (WWC family member 3)
- TYRP1 (tyrosinase related protein 1)
- COL1A1 (collagen type I alpha 1 chain)
- CCL21 (C-C motif chemokine ligand 21)
- EFCAB14 (EF-hand calcium binding domain 14)
- AFG3L2 (AFG3 like matrix AAA peptidase subunit 2)
- KCTD20 (potassium channel tetramerization domain containing 20)
- ARGLU1 (arginine and glutamate rich 1)
- ATP6AP1 (ATPase H+ transporting accessory protein 1)
- USPL1 (ubiquitin specific peptidase like 1)
- CHRDL1 (chordin like 1)
- TMF1 (TATA element modulatory factor 1)

Decreased expression (135):
- PCCB (propionyl-CoA carboxylase subunit beta)
- MRPS2 (mitochondrial ribosomal protein S2)
- EXOSC4 (exosome component 4)
- TRAPPC3 (trafficking protein particle complex subunit 3)
- NGRN (neugrin, neurite outgrowth associated)
- TKT (transketolase)
- KIF14 (kinesin family member 14)
- NELFB (negative elongation factor complex member B)
- DNAJC7 (DnaJ heat shock protein family (Hsp40) member C7)
- CD44 (CD44 molecule (IN blood group))
- CANT1 (calcium activated nucleotidase 1)
- DNAJA3 (DnaJ heat shock protein family (Hsp40) member A3)
- SMC1A (structural maintenance of chromosomes 1A)
- NUDC (nuclear distribution C, dynein complex regulator)
- ITFG1 (integrin alpha FG-GAP repeat containing 1)
- ZNF593 (zinc finger protein 593)
- SF3A2 (splicing factor 3a subunit 2)
- PUDP (pseudouridine 5'-phosphatase)
- REXO4 (RNA exonuclease 4)
- ACP2 (acid phosphatase 2, lysosomal)
- MTX1 (metaxin 1)
- TTC38 (tetratricopeptide repeat domain 38)
- CORO1A (coronin 1A)
- SURF2 (surfeit 2)
- PRSS21 (serine protease 21)
- TSPAN4 (tetraspanin 4)
- CLPP (caseinolytic mitochondrial matrix peptidase proteolytic subunit)
- MRPS15 (mitochondrial ribosomal protein S15)
- CACNA2D2 (calcium voltage-gated channel auxiliary subunit alpha2delta 2)
- NKIRAS2 (NFKB inhibitor interacting Ras like 2)
- PGAP3 (post-GPI attachment to proteins phospholipase 3)
- CCL5 (C-C motif chemokine ligand 5)
- PUF60 (poly(U) binding splicing factor 60)
- FBXO7 (F-box protein 7)
- YARS1 (tyrosyl-tRNA synthetase 1)
- ITGAE (integrin subunit alpha E)
- PEX26 (peroxisomal biogenesis factor 26)
- BYSL (bystin like)
- MCAT (malonyl-CoA-acyl carrier protein transacylase)
- RBM34 (RNA binding motif protein 34)
- MMP10 (matrix metallopeptidase 10)
- CD247 (CD247 molecule)
- DPYS (dihydropyrimidinase)
- ST3GAL1 (ST3 beta-galactoside alpha-2,3-sialyltransferase 1)
- BID (BH3 interacting domain death agonist)
- PAEP (progestagen associated endometrial protein)
- LOC124905557 (eukaryotic translation initiation factor 1A, X-chromosomal)
- ZNF16 (zinc finger protein 16)
- FBP1 (fructose-bisphosphatase 1)
- SORBS3 (sorbin and SH3 domain containing 3)
- FAAP100 (FA core complex associated protein 100)
- MEA1 (male-enhanced antigen 1)
- ASPM (assembly factor for spindle microtubules)
- FOXM1 (forkhead box M1)
- PES1 (pescadillo ribosomal biogenesis factor 1)
- ZNF580 (zinc finger protein 580)
- MED15 (mediator complex subunit 15)
- PAFAH1B3 (platelet activating factor acetylhydrolase 1b catalytic subunit 3)
- HBG1 (hemoglobin subunit gamma 1)
- MRM3 (mitochondrial rRNA methyltransferase 3)
- CD53 (CD53 molecule)
- TIMCC (TIM double twin CX3C motif chaperone)
- WBP2 (WW domain binding protein 2)
- CERS2 (ceramide synthase 2)
- SLC16A3 (solute carrier family 16 member 3)
- TNIP1 (TNFAIP3 interacting protein 1)
- ERP29 (endoplasmic reticulum protein 29)
- RABEPK (Rab9 effector protein with kelch motifs)
- TIMP1 (TIMP metallopeptidase inhibitor 1)
- ORM1 (orosomucoid 1)
- ARHGAP8 (Rho GTPase activating protein 8)
- DEXI (Dexi homolog)
- GPR65 (G protein-coupled receptor 65)
- EIF2D (eukaryotic translation initiation factor 2D)
- PPP1R26 (protein phosphatase 1 regulatory subunit 26)
- SERPINF2 (serpin family F member 2)
- MAN1B1 (mannosidase alpha class 1B member 1)
- FADD (Fas associated via death domain)
- PPP2R3C (protein phosphatase 2 regulatory subunit B''gamma)
- WDR18 (WD repeat domain 18)
- DMAC2 (distal membrane arm assembly component 2)
- KIFBP (kinesin family binding protein)
- TGFB1I1 (transforming growth factor beta 1 induced transcript 1)
- TOMM40 (translocase of outer mitochondrial membrane 40)
- MCM5 (minichromosome maintenance complex component 5)
- SF3A3 (splicing factor 3a subunit 3)
- YJU2 (YJU2 splicing factor homolog)
- MRPS18A (mitochondrial ribosomal protein S18A)
- ORM2 (orosomucoid 2)
- HABP2 (hyaluronan binding protein 2)
- TMED9 (transmembrane p24 trafficking protein 9)
- GNE (glucosamine (UDP-N-acetyl)-2-epimerase/N-acetylmannosamine kinase)
- EIF2B2 (eukaryotic translation initiation factor 2B subunit beta)
- IL18RAP (interleukin 18 receptor accessory protein)
- TACO1 (translational activator of cytochrome c oxidase I)
- ENTR1 (endosome associated trafficking regulator 1)
- TMEM184B (transmembrane protein 184B)
- RCC1 (regulator of chromosome condensation 1)
- ZNF629 (zinc finger protein 629)
- KLRC4-KLRK1 (KLRC4-KLRK1 readthrough)
- ADSL (adenylosuccinate lyase)
- GZMH (granzyme H)
- SPECC1L (sperm antigen with calponin homology and coiled-coil domains 1 like)
- GCAT (glycine C-acetyltransferase)
- SLC25A1 (solute carrier family 25 member 1)
- HOMER3 (homer scaffold protein 3)
- CNPY3 (canopy FGF signaling regulator 3)
- EIF3D (eukaryotic translation initiation factor 3 subunit D)
- GNLY (granulysin)
- ZRSR2 (zinc finger CCCH-type, RNA binding motif and serine/arginine rich 2)
- ZNF768 (zinc finger protein 768)
- MARK4 (microtubule affinity regulating kinase 4)
- KDM5C (lysine demethylase 5C)
- SMYD5 (SMYD family member 5)
- AHSP (alpha hemoglobin stabilizing protein)
- TSSC4 (tumor suppressing subtransferable candidate 4)
- PTPRC (protein tyrosine phosphatase receptor type C)
- UFD1 (ubiquitin recognition factor in ER associated degradation 1)
- UGT2B4 (UDP glucuronosyltransferase family 2 member B4)
- PSTPIP2 (proline-serine-threonine phosphatase interacting protein 2)
- ZNF696 (zinc finger protein 696)
- ARID5A (AT-rich interaction domain 5A)
- TENT4A (terminal nucleotidyltransferase 4A)
- HDAC3 (histone deacetylase 3)
- HGS (hepatocyte growth factor-regulated tyrosine kinase substrate)
- G6PC1 (glucose-6-phosphatase catalytic subunit 1)
- STXBP2 (syntaxin binding protein 2)
- ATF5 (activating transcription factor 5)
- RANGAP1 (Ran GTPase activating protein 1)
- IGSF6 (immunoglobulin superfamily member 6)
- NAA60 (N-alpha-acetyltransferase 60, NatF catalytic subunit)
- ATXN10 (ataxin 10)
- NTHL1 (nth like DNA glycosylase 1)
- GZMA (granzyme A)
- IL2RB (interleukin 2 receptor subunit beta)
